Set: CPC006 VCAP 24H-bms-754807-10.0
Species: Homo sapiens
Database: Enrichr library LINCS L1000 Chem Pert
Set type: genes differentially expressed after treatment with a drug or compound
Resource: https://clue.io/

Up-regulated or higher (42):
RPAIN CHRD IGHM SFRP1 HSPH1 DNMT1 SASH3 PRG4 ITGB6 NPHP4 ING1 ZNF33B NUDT9 CDKN2D TRAPPC10 HOXB8 ARHGAP19 HAVCR1 TNFAIP8 PPP2R5D ARHGEF17 BRD4 HIP1R MELK TBC1D1
PWP1 GPER1 GGCX ITGB2 FBXO9 ACTL8 LMO4 INF2 AASS JPT2 ARHGEF3 ETV2 CFAP68 CCNA2 SYNE2 EPHX2 PRR14

Down-regulated or lower (59):
- ABHD2 (abhydrolase domain containing 2, acylglycerol lipase)
- ADAM20 (ADAM metallopeptidase domain 20)
- ADGRE3 (adhesion G protein-coupled receptor E3)
- ADRB2 (adrenoceptor beta 2)
- ALOX12 (arachidonate 12-lipoxygenase, 12S type)
- ALOX12B (arachidonate 12-lipoxygenase, 12R type)
- AMBRA1 (autophagy and beclin 1 regulator 1)
- AMD1 (adenosylmethionine decarboxylase 1)
- AMZ2 (archaelysin family metallopeptidase 2)
- ARHGDIA (Rho GDP dissociation inhibitor alpha)
- ARL1 (ARF like GTPase 1)
- ASTN1 (astrotactin 1)
- ATG2B (autophagy related 2B)
- ATP6V1D (ATPase H+ transporting V1 subunit D)
- B9D1 (B9 domain containing 1)
- BCL6 (BCL6 transcription repressor)
- BZW1 (basic leucine zipper and W2 domains 1)
- CACYBP (calcyclin binding protein)
- CCND2 (cyclin D2)
- CDK2 (cyclin dependent kinase 2)
- CFLAR (CASP8 and FADD like apoptosis regulator)
- CHMP6 (charged multivesicular body protein 6)
- CIAO3 (cytosolic iron-sulfur assembly component 3)
- CNOT4 (CCR4-NOT transcription complex subunit 4)
- DIO2 (iodothyronine deiodinase 2)
- DKC1 (dyskerin pseudouridine synthase 1)
- DNAJC9 (DnaJ heat shock protein family (Hsp40) member C9)
- DUSP3 (dual specificity phosphatase 3)
- EED (embryonic ectoderm development)
- FLJ11292
- FLT1 (fms related receptor tyrosine kinase 1)
- FOLH1 (folate hydrolase 1)
- FST (follistatin)
- GABRG2 (gamma-aminobutyric acid type A receptor subunit gamma2)
- GAP43 (growth associated protein 43)
- GOSR2 (golgi SNAP receptor complex member 2)
- GPX7 (glutathione peroxidase 7)
- GUCY1A2 (guanylate cyclase 1 soluble subunit alpha 2)
- H2AC6 (H2A clustered histone 6)
- IL1B (interleukin 1 beta)
- KIF14 (kinesin family member 14)
- LAGE3 (L antigen family member 3)
- NOTCH1 (notch receptor 1)
- NR1H2 (nuclear receptor subfamily 1 group H member 2)
- NRG1 (neuregulin 1)
- NT5DC2 (5'-nucleotidase domain containing 2)
- OPLAH (5-oxoprolinase, ATP-hydrolysing)
- P4HA2 (prolyl 4-hydroxylase subunit alpha 2)
- PIP4K2B (phosphatidylinositol-5-phosphate 4-kinase type 2 beta)
- PRKACA (protein kinase cAMP-activated catalytic subunit alpha)
- RBM15B (RNA binding motif protein 15B)
- RPS6KA1 (ribosomal protein S6 kinase A1)
- SACK1E (scaffolding CK1 anchoring protein E)
- SMC4 (structural maintenance of chromosomes 4)
- ST3GAL5 (ST3 beta-galactoside alpha-2,3-sialyltransferase 5)
- TEDC2 (tubulin epsilon and delta complex 2)
- TGFBR2 (transforming growth factor beta receptor 2)
- TRAM2 (translocation associated membrane protein 2)
- ZNF862 (zinc finger protein 862)
